Organism: Homo sapiens
Source: Harmonizome dataset LINCS L1000 CMAP Signatures of Differentially Expressed Genes for Small Molecules
Set type: small molecule perturbation
Association: gene-small molecule associations by differential expression of gene following small molecule perturbation
Measurement: gene expression by L1000 assay

Increased expression (58):
- MXRA5 (matrix remodeling associated 5)
- TPD52L1 (TPD52 like 1)
- APOD (apolipoprotein D)
- LGALS3BP (galectin 3 binding protein)
- PSD3 (pleckstrin and Sec7 domain containing 3)
- PRKAR2B (protein kinase cAMP-dependent type II regulatory subunit beta)
- MT1X (metallothionein 1X)
- NELL2 (neural EGFL like 2)
- AHNAK2 (AHNAK nucleoprotein 2)
- MDK (midkine)
- SPOCK1 (SPARC (osteonectin), cwcv and kazal like domains proteoglycan 1)
- NPDC1 (neural proliferation, differentiation and control 1)
- MMP1 (matrix metallopeptidase 1)
- MGP (matrix Gla protein)
- IFI27 (interferon alpha inducible protein 27)
- CYFIP2 (cytoplasmic FMR1 interacting protein 2)
- SYBU (syntabulin)
- TNFRSF21 (TNF receptor superfamily member 21)
- LDOC1 (LDOC1 regulator of NFKB signaling)
- LAMP2 (lysosome associated membrane protein 2)
- GSN (gelsolin)
- TGFB1 (transforming growth factor beta 1)
- NDRG1 (N-myc downstream regulated 1)
- MVP (major vault protein)
- BMP4 (bone morphogenetic protein 4)
- CES2 (carboxylesterase 2)
- PTPRC (protein tyrosine phosphatase receptor type C)
- CXCL10 (C-X-C motif chemokine ligand 10)
- EFEMP1 (EGF-like fibulin extracellular matrix protein 1)
- DKK3 (dickkopf Wnt signaling pathway inhibitor 3)
- ZNF91 (zinc finger protein 91)
- CXCL14 (C-X-C motif chemokine ligand 14)
- GREM1 (gremlin 1, DAN family BMP antagonist)
- PDGFC (platelet derived growth factor C)
- ADIRF (adipogenesis regulatory factor)
- FOLR1 (folate receptor alpha)
- CFB (complement factor B)
- ASS1 (argininosuccinate synthase 1)
- SST (somatostatin)
- LOXL2 (lysyl oxidase like 2)
- BST2 (bone marrow stromal cell antigen 2)
- PEX11A (peroxisomal biogenesis factor 11 alpha)
- PSMB8 (proteasome 20S subunit beta 8)
- LGALS4 (galectin 4)
- BBLN (bublin coiled coil protein)
- 1060P11.3
- LGR5 (leucine rich repeat containing G protein-coupled receptor 5)
- HMGA1 (high mobility group AT-hook 1)
- KRT8 (keratin 8)
- PYCARD (PYD and CARD domain containing)
- FPGS (folylpolyglutamate synthase)
- NRCAM (neuronal cell adhesion molecule)
- PIK3C2B (phosphatidylinositol-4-phosphate 3-kinase catalytic subunit type 2 beta)
- ISG15 (ISG15 ubiquitin like modifier)
- AMIGO2 (adhesion molecule with Ig like domain 2)
- PTGS1 (prostaglandin-endoperoxide synthase 1)
- RARRES1 (retinoic acid receptor responder 1)
- LYZ (lysozyme)

Decreased expression (38):
- AMD1 (adenosylmethionine decarboxylase 1)
- ZNF22 (zinc finger protein 22)
- ANP32E (acidic nuclear phosphoprotein 32 family member E)
- MCM10 (minichromosome maintenance 10 replication initiation factor)
- DUT (deoxyuridine triphosphatase)
- DLGAP5 (DLG associated protein 5)
- CCND2 (cyclin D2)
- SELENOP (selenoprotein P)
- PSPH (phosphoserine phosphatase)
- DTL (denticleless E3 ubiquitin protein ligase adapter)
- CYP1B1 (cytochrome P450 family 1 subfamily B member 1)
- MCM4 (minichromosome maintenance complex component 4)
- CDC42 (cell division cycle 42)
- PRKD3 (protein kinase D3)
- NCAPG (non-SMC condensin I complex subunit G)
- TACSTD2 (tumor associated calcium signal transducer 2)
- APOBEC3B (apolipoprotein B mRNA editing enzyme catalytic subunit 3B)
- MAD2L1 (mitotic arrest deficient 2 like 1)
- NUSAP1 (nucleolar and spindle associated protein 1)
- CCNA2 (cyclin A2)
- GSTP1 (glutathione S-transferase pi 1)
- CDC6 (cell division cycle 6)
- EZH2 (enhancer of zeste 2 polycomb repressive complex 2 subunit)
- CD59 (CD59 molecule (CD59 blood group))
- IPO5 (importin 5)
- GINS2 (GINS complex subunit 2)
- RRM2 (ribonucleotide reductase regulatory subunit M2)
- CEACAM6 (CEA cell adhesion molecule 6)
- CENPU (centromere protein U)
- STMN1 (stathmin 1)
- POLE2 (DNA polymerase epsilon 2, accessory subunit)
- FEN1 (flap structure-specific endonuclease 1)
- BUB1 (BUB1 mitotic checkpoint serine/threonine kinase)
- NIBAN1 (niban apoptosis regulator 1)
- SQOR (sulfide quinone oxidoreductase)
- MICB (MHC class I polypeptide-related sequence B)
- CCNE2 (cyclin E2)
- KIF11 (kinesin family member 11)

Set: BRD-K51313569_palbociclib_A375_24_h_0.04_um
